Organism: Homo sapiens
Source: Enrichr library LINCS L1000 Chem Pert
Set type: genes differentially expressed after treatment with a drug or compound
Resource: https://clue.io/

Up-regulated or higher (171):
ABCC4, ABCC6, ACHE, ADCY9, ADCYAP1, ADH5, AEN, AKR7A2, AKT1, ALDH3B1, AMOT, ANAPC5, ANXA2P1, ANXA2P2, AP3S2, ARHGAP19, ARHGAP22, ARMH3, AURKA, B4GALT3, BATF, BIRC2, BLCAP, BLOC1S1, CACNA1D,
CALD1, CALM2, CALU, CAPN1, CAPN10, CAPRIN1, CCDC144A, CCKBR, CCL22, CCNA2, CCND2, CCT6A, CDC25B, CDKN2D, CDR2L, CEP104, CEP135, CEP68, CFH, CGREF1, CHD5, CHRM3, CLCN7, CLEC4A, CLU,
CNDP2, COPZ2, CRH, CRHR2, CRYZ, CST8, CUL5, CYP1A2, CYP2A7P1, CYP2D6, DCLK1, DENR, DHRS12, DKFZP434A062, DNMT3L, DPM2, DSG2, DST, DTL, DTNA, DYNC1LI2, ECH1, EIF1AX, ELK1, ENSA,
EPHX2, EPM2A, ERG28, ESPN, ETV2, FADS3, FBXL6, FBXO24, FERMT2, FGF21, FMO5, FOSL2, GALNT1, GLRX, GNL3L, GPER1, GPR37, GREM1, GTF2F1, GTF2H3, HAVCR1, HBS1L, HECA, HESX1, HIGD1B,
HIGD2A, HNRNPDL, HSPH1, HUS1, IDUA, IFNA2, IGFBP1, IGHM, IQGAP1, ITGA2, KCNK5, KLF9, KLHL21, L1CAM, LARP1, LOXL1, LYST, MELK, MIA2, MPP3, MSX1, MYLK, NAXD, NOL3, NPAS1,
NPAS2, NRG1, PAGR1, PDLIM2, PKLR, PKP3, PLCB3, PLS1, PLXNA1, PLXNB1, PODXL, PPIG, PRY, PTGES, RAB21, RABL6, RASGRF1, RASL10A, RFPL2, RNASEH2A, RPL18, SERPINB13, SHC1, SLC30A10, SLC38A6,
SLC3A2, SNX6, SOD2, SOX11, SPACA9, SPINK2, SPRED2, STIMATE, SUGCT, SYNE2, TAF6, TBC1D9B, TLCD3A, TM4SF1, TP53BP1, TRPV6, UGDH, VCAM1, ZC3H7B, ZNF586, ZWINT

Down-regulated or lower (160):
ABCA7, ABHD2, ACAT1, ACOT7, ACOT8, AGFG1, AGFG2, AIP, ALCAM, AMDHD2, AP1M2, APBA2, APC2, APOOL, ARAP3, ARF1, ARL1, ARMC9, ASIC4, ASTN1, ATG2B, ATP2B2, ATP2C1, ATP6V1D, ATXN10,
BAHCC1, BRD7, C2CD5, CABIN1, CACFD1, CAMK2A, CAPN2, CCDC93, CD69, CDC25A, CDC73, CDK7, CHI3L2, CHMP6, CHRNG, CLPTM1, CNOT4, CNTRL, COASY, COBLL1, COX5B, COX6A1, CPNE6, CROCC, CSH1,
CTNS, CTTN, CYB561D2, CYP2W1, CYP4A11, DAG1, DGKA, DHCR24, DICER1, DNAI1, DNAJC4, DOT1L, DPP6, DPT, DSCC1, DZIP3, E2F3, EED, EIF4EBP1, ELP1, ESRRA, EXTL1, FASLG, FER1L4, FGF2,
FHL1, FKBP4, FLNB, FOLH1, FPGT, FRMD4B, FTCD, GABBR1, GABRG2, GABRQ, GART, GAS7, GFRA2, GH2, GIP, GJB5, GMFG, GNA11, GNPAT, GPC4, GPX7, GRAMD4, GRIA3, GRIK3, GRM2,
GUCY1A2, H2AC4, H2AC6, H6PD, HAUS5, HEBP1, HEMK1, HGFAC, HINFP, HLA-DMA, HLA-DRA, HLTF, HPX, HSF1, IKBKE, ILF2, INSL3, INTS13, KCNA6, KCNAB1, KIAA0753, KIF14, KXD1, LINC01565, MACF1,
MRPL19, NPM1, NR2E3, NR3C1, NR3C2, NRAS, NSD2, NSUN6, NUP133, PECR, POP4, PRKACA, PSMG1, RFC2, RFX5, RPS6, RPS6KA1, RRP8, RXYLT1, SHLD2, SINHCAF, SLC19A4P, SLF2, SMNDC1, SPEN,
ST3GAL5, TNIP1, TPD52L2, TRAM2, TRIB1, TSPAN4, UBE3C, URI1, WNT6, ZMYM2

Set: CPC015 MCF7 24H-geldanamycin-10.0
